# CPC006 HCC515 6H-px12-30.0

Organism: Homo sapiens
Source: Enrichr library LINCS L1000 Chem Pert
Set type: genes differentially expressed after treatment with a drug or compound
Resource: https://clue.io/

Up-regulated or higher (55):
NUSAP1, ELF5, CST8, AGRN, NPRL3, ARHGEF3, RAP1GAP, KERA, TAF1A, CD84, APOC4, PSMB10, ANP32A, PTK2B, DICER1, NPBWR2, DHRS7, BRCA2, NOP14-AS1, TAF4, KNG1, UBQLN2, AASS, EIF4E, ANXA11,
PAX8, CCDC93, CAMK1D, ASGR2, CD244, CEP104, AKR1C3, COPZ2, ANKRA2, ALDH18A1, AMZ2, SOS2, SH3BP5, LHCGR, CPS1-IT1, SYNGR3, AZIN1, DCAF7, HLF, ELOVL2, AGO2, CERS4, CETN2, CCR9, RARB,
ITIH4, RAC2, GRN, RAD50, EPS8

Down-regulated or lower (63):
- ARHGAP25 (Rho GTPase activating protein 25)
- ITCH (itchy E3 ubiquitin protein ligase)
- COCH (cochlin)
- AOAH (acyloxyacyl hydrolase)
- FHL2 (four and a half LIM domains 2)
- H2BC8 (H2B clustered histone 8)
- BTF3P11 (basic transcription factor 3 pseudogene 11)
- IQCH (IQ motif containing H)
- OPRM1 (opioid receptor mu 1)
- CEP135 (centrosomal protein 135)
- GHRHR (growth hormone releasing hormone receptor)
- IQGAP1 (IQ motif containing GTPase activating protein 1)
- SOX4 (SRY-box transcription factor 4)
- GLRX (glutaredoxin)
- AFF1 (ALF transcription elongation factor 1)
- DAXX (death domain associated protein)
- AP3S2 (adaptor related protein complex 3 subunit sigma 2)
- ARID3B (AT-rich interaction domain 3B)
- SMYD3 (SET and MYND domain containing 3)
- NPR2 (natriuretic peptide receptor 2)
- H4C4 (H4 clustered histone 4)
- BAIAP3 (BAI1 associated protein 3)
- CACNB1 (calcium voltage-gated channel auxiliary subunit beta 1)
- ZNF783 (zinc finger protein 783)
- MYO10 (myosin X)
- ADAM23 (ADAM metallopeptidase domain 23)
- CREBBP (CREB binding lysine acetyltransferase)
- HESX1 (HESX homeobox 1)
- CDKN2D (cyclin dependent kinase inhibitor 2D)
- PTPN13 (protein tyrosine phosphatase non-receptor type 13)
- APOOL (apolipoprotein O like)
- IDH2 (isocitrate dehydrogenase (NADP(+)) 2)
- NALF2 (NALCN channel auxiliary factor 2)
- ABCC3 (ATP binding cassette subfamily C member 3)
- LSR (lipolysis stimulated lipoprotein receptor)
- COPB2 (coat protein complex I subunit beta 2)
- GFPT1 (glutamine--fructose-6-phosphate transaminase 1)
- HSPG2 (heparan sulfate proteoglycan 2)
- EHD2 (EH domain containing 2)
- RRN3 (RNA polymerase I transcription factor RRN3)
- ANGPT2 (angiopoietin 2)
- TMT1A (thiol methyltransferase 1A)
- FZR1 (fizzy and cell division cycle 20 related 1)
- PPID (peptidylprolyl isomerase D)
- HPCAL4 (hippocalcin like 4)
- CUL5 (cullin 5)
- DICER1 (dicer 1, ribonuclease III)
- PDE4DIP (phosphodiesterase 4D interacting protein)
- LAMB4 (laminin subunit beta 4)
- C10orf95 (chromosome 10 open reading frame 95)
- BEX4 (brain expressed X-linked 4)
- IGF1R (insulin like growth factor 1 receptor)
- ACOX1 (acyl-CoA oxidase 1)
- RNMT (RNA guanine-7 methyltransferase)
- ZNHIT2 (zinc finger HIT-type containing 2)
- APRT (adenine phosphoribosyltransferase)
- IFT74 (intraflagellar transport 74)
- REEP4 (receptor accessory protein 4)
- CMPK1 (cytidine/uridine monophosphate kinase 1)
- BCAT2 (branched chain amino acid transaminase 2)
- PPP2R5D (protein phosphatase 2 regulatory subunit B'delta)
- CDC42BPA (CDC42 binding protein kinase alpha)
- BLOC1S1 (biogenesis of lysosomal organelles complex 1 subunit 1)
